Gene set: CPC002 HA1E 24H-pkc-412-10.0
Species: Homo sapiens
Database: Enrichr library LINCS L1000 Chem Pert
Set type: genes differentially expressed after treatment with a drug or compound
Resource: https://clue.io/

Up-regulated or higher (130):
ABR, ACD, ADGB, AFF1, AKR7A3, ANKRD2, AP2B1, ARID5B, ARMC6, ATF2, BCKDHB, BTF3P11, CA3, CALM1, CBLL1, CCL17, CDC14B, CDC25C, CLDND1, CNOT1, CNPPD1, CRYGA, CRYGB, CRYGC, CTNNAL1,
CTSL, CYP2E1, DAPK1, DGCR6L, DNMT1, DOCK6, DST, EID1, EIF1AX, ELP4, ENPP1, EPRS1, EPS8, ETS1, FAM182B, FBXO7, GMDS, GMFB, HEXB, HSPA1L, HTR5A, HUNK, IFNAR1, IFNGR1, IFNW1,
IGHMBP2, INO80B, IPO7, IPO9, IPPK, ITGB1BP1, ITGB2, ITPR1, KAT8, KAZN, KBTBD11, KCND3, KCNK5, KCNMA1, KCNQ2, KIAA0894, KLHL27, KRT5, LAMB4, LHCGR, LSM14A, MACO1, MARS1, MLEC, MLN,
MOCS2, NFKBIB, NHLRC2, NOP14-AS1, NPBWR2, NPEPL1, NPRL3, NR4A3, NRIP3, OPRM1, OSBPL7, PCNA, PDE6G, PKLR, PLA2G2E, PMP22, PPFIBP2, PPIA, PRR14, REEP4, RELB, RNMT, RPA1, RREB1, SIGLEC8,
SLC25A4, SLC26A1, SLC27A3, SOS2, SOX11, ST8SIA3, SYK, SYTL2, TAF4, TALDO1, TAOK1, TAPBPL, TBC1D1, TGFBR2, TIMP3, TMT1A, WASHC3, WNT7A, WSB1, WSB2, WWC2, WWOX, XBP1, YIPF1, YME1L1,
ZNF329, ZNF839, ZNF93, ZNRF4, ZRSR2

Down-regulated or lower (91):
AASS, ABCA4, ACSBG1, ADSS2, AKT1, ALPK3, AMACR, APC, APC2, ARHGAP35, ARID1A, ARPC4, ASAP3, ASF1A, ASIC2, ATPAF2, ATXN7L1, BABAM2, BBX, BECN1, BEX4, BLOC1S1, BMP15, C19orf53, C9,
CALM1, CBFA2T2, CD320, CD6, CD69, CDK10, CDKN2D, CEP57, CEP85, CHD7, CHN2, CLTA, COL6A1, COLGALT2, COPS8, CORIN, CPS1, CPS1-IT1, CR2, CRB1, CST8, CYB5R4, CYP17A1, DAG1, DEPDC5,
DHDDS, DLK2, DNAL4, DOCK5, DR1, EDDM3B, ELK4, ERAL1, ESRRA, FOXG1, GADD45B, GLYAT, GP2, GPR31, GRIN1, GRIP2, GRN, H3C11, H4C4, HLA-DMA, IGFBP1, IGFBP2, LINC01565, MSH6, NAXD,
NOTCH1, NUBP2, PDIA6, PPP1R17, PRKACA, REX1BD, RPL39L, RUVBL1, SH3BP5, SLC2A6, SLC5A6, SSBP2, TWF2, YJU2, ZNF91, ZWILCH
